# LJP006 MCF7 24H-CGP-60474-0.37

Organism: Homo sapiens
Source: Enrichr library LINCS L1000 Chem Pert
Set type: genes differentially expressed after treatment with a drug or compound
Resource: https://clue.io/

Up-regulated or higher (100):
- MSLN (mesothelin)
- SDC2 (syndecan 2)
- FHL1 (four and a half LIM domains 1)
- TFPI (tissue factor pathway inhibitor)
- MT1E (metallothionein 1E)
- SERPING1 (serpin family G member 1)
- NTS (neurotensin)
- CTSB (cathepsin B)
- HLA-G (major histocompatibility complex, class I, G)
- MAGEA6 (MAGE family member A6)
- MSX1 (msh homeobox 1)
- LDHB (lactate dehydrogenase B)
- IFITM3 (interferon induced transmembrane protein 3)
- FAM149A (family with sequence similarity 149 member A)
- CYBRD1 (cytochrome b reductase 1)
- FOLR1 (folate receptor alpha)
- COL1A2 (collagen type I alpha 2 chain)
- GPNMB (glycoprotein nmb)
- GPM6A (glycoprotein M6A)
- CLEC2B (C-type lectin domain family 2 member B)
- HGF (hepatocyte growth factor)
- NPDC1 (neural proliferation, differentiation and control 1)
- MGLL (monoglyceride lipase)
- HLA-DQA1 (major histocompatibility complex, class II, DQ alpha 1)
- PRAME (PRAME nuclear receptor transcriptional regulator)
- IGFBP3 (insulin like growth factor binding protein 3)
- F3 (coagulation factor III, tissue factor)
- DARS1 (aspartyl-tRNA synthetase 1)
- BCHE (butyrylcholinesterase)
- EGR1 (early growth response 1)
- GHR (growth hormone receptor)
- ALDH5A1 (aldehyde dehydrogenase 5 family member A1)
- VNN1 (vanin 1)
- CSTA (cystatin A)
- MAOA (monoamine oxidase A)
- EMP1 (epithelial membrane protein 1)
- UQCR11 (ubiquinol-cytochrome c reductase, complex III subunit XI)
- MAGEA12 (MAGE family member A12)
- HLA-C (major histocompatibility complex, class I, C)
- LDB2 (LIM domain binding 2)
- HEG1 (heart development protein with EGF like domains 1)
- CCN1 (cellular communication network factor 1)
- CSRP2 (cysteine and glycine rich protein 2)
- SPARC (secreted protein acidic and cysteine rich)
- FOLH1 (folate hydrolase 1)
- ANXA1 (annexin A1)
- PTGS1 (prostaglandin-endoperoxide synthase 1)
- EGFL6 (EGF like domain multiple 6)
- IFITM1 (interferon induced transmembrane protein 1)
- LAMA3 (laminin subunit alpha 3)
- TSPAN1 (tetraspanin 1)
- RGS5 (regulator of G protein signaling 5)
- SPARCL1 (SPARC like 1)
- IFRD2 (interferon related developmental regulator 2)
- NOS3 (nitric oxide synthase 3)
- UQCRQ (ubiquinol-cytochrome c reductase complex III subunit VII)
- AMFR (autocrine motility factor receptor)
- PRKACB (protein kinase cAMP-activated catalytic subunit beta)
- IGFBP7 (insulin like growth factor binding protein 7)
- CDH3 (cadherin 3)
- EGFR (epidermal growth factor receptor)
- ANPEP (alanyl aminopeptidase, membrane)
- NMU (neuromedin U)
- PSMB9 (proteasome 20S subunit beta 9)
- TBC1D9B (TBC1 domain family member 9B)
- CP (ceruloplasmin)
- CRTAP (cartilage associated protein)
- TSPAN7 (tetraspanin 7)
- MFAP5 (microfibril associated protein 5)
- MAGEA3 (MAGE family member A3)
- HBE1 (hemoglobin subunit epsilon 1)
- ITM2A (integral membrane protein 2A)
- CFI (complement factor I)
- STEAP1 (STEAP family member 1)
- EIF5A (eukaryotic translation initiation factor 5A)
- SFRP1 (secreted frizzled related protein 1)
- ATP5F1D (ATP synthase F1 subunit delta)
- COLEC12 (collectin subfamily member 12)
- ADD3 (adducin 3)
- WASF1 (WASP family member 1)
- ALDH1A3 (aldehyde dehydrogenase 1 family member A3)
- NIBAN1 (niban apoptosis regulator 1)
- ID4 (inhibitor of DNA binding 4)
- COL3A1 (collagen type III alpha 1 chain)
- CYP46A1 (cytochrome P450 family 46 subfamily A member 1)
- ENPP2 (ectonucleotide pyrophosphatase/phosphodiesterase 2)
- CAV1 (caveolin 1)
- RAB2A (RAB2A, member RAS oncogene family)
- GUK1 (guanylate kinase 1)
- STC1 (stanniocalcin 1)
- DHRS3 (dehydrogenase/reductase 3)
- MN1 (MN1 proto-oncogene, transcriptional regulator)
- MSN (moesin)
- MXRA7 (matrix remodeling associated 7)
- IGFBP2 (insulin like growth factor binding protein 2)
- IFITM2 (interferon induced transmembrane protein 2)
- TUSC3 (tumor suppressor candidate 3)
- PSMB8 (proteasome 20S subunit beta 8)
- PCP4 (Purkinje cell protein 4)
- MEIS2 (Meis homeobox 2)

Down-regulated or lower (76):
- HSPH1 (heat shock protein family H (Hsp110) member 1)
- HSP90AB1 (heat shock protein 90 alpha family class B member 1)
- TNPO1 (transportin 1)
- DNAJA1 (DnaJ heat shock protein family (Hsp40) member A1)
- PCM1 (pericentriolar material 1)
- DICER1 (dicer 1, ribonuclease III)
- PHF20 (PHD finger protein 20)
- DKK1 (dickkopf Wnt signaling pathway inhibitor 1)
- JADE2 (jade family PHD finger 2)
- XBP1 (X-box binding protein 1)
- NUP62 (nucleoporin 62)
- ZFP36L2 (ZFP36 like 2 zinc finger CCCH-type)
- RAE1 (ribonucleic acid export 1)
- TLE1 (TLE family member 1, transcriptional corepressor)
- TXLNA (taxilin alpha)
- IVNS1ABP (influenza virus NS1A binding protein)
- KRT14 (keratin 14)
- JMJD6 (jumonji domain containing 6, arginine demethylase and lysine hydroxylase)
- NET1 (neuroepithelial cell transforming 1)
- MAF (MAF bZIP transcription factor)
- AURKA (aurora kinase A)
- MARCKS (myristoylated alanine rich protein kinase C substrate)
- USP22 (ubiquitin specific peptidase 22)
- TFAP2C (transcription factor AP-2 gamma)
- HMGB2 (high mobility group box 2)
- PCNA (proliferating cell nuclear antigen)
- NOL11 (nucleolar protein 11)
- H2AX (H2A.X variant histone)
- CCNA2 (cyclin A2)
- JCHAIN (joining chain of multimeric IgA and IgM)
- CYP1B1 (cytochrome P450 family 1 subfamily B member 1)
- ADO (2-aminoethanethiol dioxygenase)
- CSTF1 (cleavage stimulation factor subunit 1)
- CXCL14 (C-X-C motif chemokine ligand 14)
- IGF1R (insulin like growth factor 1 receptor)
- TOX3 (TOX high mobility group box family member 3)
- DNAJB1 (DnaJ heat shock protein family (Hsp40) member B1)
- IDI1 (isopentenyl-diphosphate delta isomerase 1)
- KRT6B (keratin 6B)
- HSPA8 (heat shock protein family A (Hsp70) member 8)
- ABCF3 (ATP binding cassette subfamily F member 3)
- NOP56 (NOP56 ribonucleoprotein)
- TFF1 (trefoil factor 1)
- CA2 (carbonic anhydrase 2)
- ATP1B1 (ATPase Na+/K+ transporting subunit beta 1)
- GATA3 (GATA binding protein 3)
- HSPA1A (heat shock protein family A (Hsp70) member 1A)
- CDC20 (cell division cycle 20)
- DLK1 (delta like non-canonical Notch ligand 1)
- CDCA4 (cell division cycle associated 4)
- GSPT2 (G1 to S phase transition 2)
- UBE2C (ubiquitin conjugating enzyme E2 C)
- CHERP (calcium homeostasis endoplasmic reticulum protein)
- FGFR2 (fibroblast growth factor receptor 2)
- MB (myoglobin)
- TIMM9 (translocase of inner mitochondrial membrane 9)
- CEBPB (CCAAT enhancer binding protein beta)
- MYB (MYB proto-oncogene, transcription factor)
- BAMBI (BMP and activin membrane bound inhibitor)
- IST1 (IST1 factor associated with ESCRT-III)
- GCH1 (GTP cyclohydrolase 1)
- EZH2 (enhancer of zeste 2 polycomb repressive complex 2 subunit)
- SOX9 (SRY-box transcription factor 9)
- SFN (stratifin)
- CEACAM5 (CEA cell adhesion molecule 5)
- NRIP1 (nuclear receptor interacting protein 1)
- NPY1R (neuropeptide Y receptor Y1)
- USP7 (ubiquitin specific peptidase 7)
- WEE1 (WEE1 G2 checkpoint kinase)
- CDK1 (cyclin dependent kinase 1)
- KRT23 (keratin 23)
- PUF60 (poly(U) binding splicing factor 60)
- LTF (lactotransferrin)
- LXN (latexin)
- RYBP (RING1 and YY1 binding protein)
- CSE1L (chromosome segregation 1 like)
